Gene list: Triacetylresveratrol
Species: Homo sapiens
Database: Enrichr library LINCS L1000 Chem Pert Consensus Sigs
Set type: genes differentially expressed after treatment with a drug or compound
Resource: https://maayanlab.cloud/sigcom-lincs/#/Download

Up-regulated or higher (245):
A1CF, ABCA2, ACAA2, ACP5, ACSL1, ACVR1, ADGRG6, AHNAK2, AKR1C1, AKR1C2, AKR1C3, ALDH1A1, ALDOB, AMPD3, ANPEP, ANXA4, AQP1, ARG1, ASAP2, ATG3, ATP2A3, BCAR3, BMP2, BMP2K, BTBD3,
C6, CA2, CALML5, CAMK2N1, CASP10, CCL8, CCN3, CD200, CD36, CD38, CD40, CDA, CDC20, CDK18, CDSN, CENPU, CES2, CFB, CHN2, CHST15, CITED2, CLGN, CLU, COL15A1, COL4A3,
CPB1, CPS1, CRISP3, CSF2RB, CTSC, CTSV, CXCL10, CXCL11, CXCL14, CXCL9, CYP2C8, CYP3A7, CYP4F3, DLC1, DNAJA3, DPYD, DTL, DUSP11, EAF2, ECHS1, EDIL3, ENPP2, EPB41L4B, EPHX2, ERLIN2,
EVI2A, EXPH5, EXT1, F2RL1, F5, FKBP1B, FPR3, FXYD2, FZD5, FZD6, G6PD, GALC, GK, GLUD1, GLUD2, GNAS, GPR37, GTF2H4, GTF3A, GUSB, HABP2, HBB, HBD, HCFC1R1, HDAC9,
HHEX, HMG20B, HNRNPU, HOOK2, HPN, HSPA6, ID1, IDO1, IMPA2, IPO13, ISOC2, ITGA3, ITGA6, JUP, KDR, L1CAM, LAP3, LAPTM4B, LDB3, LDOC1, LGALS2, LMAN1, LMNB1, LPIN1, LRP2,
MAGEA1, MAGEA4, MANSC1, MAP4K4, MAP7, MAVS, MGAM, MGLL, MICB, MICU2, MINK1, MINPP1, MMADHC, MN1, MPP1, MRPL57, MRS2, MSH2, MTO1, MTUS1, MYCBP, MYCN, MYO1D, NANOG, NBEA,
NCSTN, NNMT, OGDHL, OSBPL3, PBLD, PCK1, PCNA, PCSK1, PDE2A, PDZK1, PERP, PIEZO2, PKP4, PLD3, PLK2, PLVAP, PLXNB2, PMM2, POLR1D, POLR2I, PPIF, PPL, PRDX2, PRDX4, PROM1,
PTGER4, PTP4A1, PTPN3, QDPR, QPCT, RAD23B, RAP1GAP2, RBKS, RBM42, RCAN2, REG3A, RHOB, RHOBTB1, RNF167, RNF187, RRBP1, RRM2, S100A12, S100A7, SCG2, SCG5, SCGN, SDC1, SERPINA1, SERPINA7,
SEZ6L2, SHB, SLAMF7, SLBP, SLC27A2, SLC2A2, SLC35F2, SLC3A1, SMC1A, SMPDL3A, SNX13, SPOCK1, SST, ST18, STUB1, SUPV3L1, TDO2, TES, TFEC, TFR2, TGFA, TGFB1, TGFBR2, TIMCC, TJP2,
TMEM131, TMEM140, TMX4, TSC22D1, TSPAN7, TYMS, UBE2C, UBQLN2, UGT2A3, USP6NL, VAMP3, VAMP7, VASP, VCAM1, VPS72, ZDHHC11, ZMYM2, ZNF217, ZNF586, ZWINT

Down-regulated or lower (246):
ACTA2, ADAM17, ADORA2B, AEBP1, AHNAK, AKAP12, AKIRIN1, ALDH1A3, ALOX5AP, ANKRD11, ANXA6, ARC, AREG, ARHGDIB, ARHGEF6, ASCL1, ATP1B3, ATP2B4, ATP8B1, AZU1, BAG2, BTG1, BTG3, C1R, C1S,
CALHM2, CBLB, CCDC69, CCL4, CCL5, CCND2, CD14, CD163, CD81, CD99, CDC42, CDC42SE1, CDK19, CEACAM6, CFD, CHRDL1, CLEC11A, CNN1, CNOT2, COL5A2, COMP, COPS7A, CORO1A, CREM, CRK,
CSPG5, CTNNB1, CXCL8, CYB5R2, CYFIP1, CYP11A1, CYP4B1, DCN, DDR2, DDX3Y, DENND4C, DIP2A, DPP6, DPY19L1, DPYSL3, DRC9, DUSP2, EGR2, EIF1AY, EIF3M, ELN, EMP2, ENC1, EPS8, ESR1,
FADS1, FBLN5, FCGBP, FKBP11, FMOD, FOXJ3, GABRP, GAS1, GFAP, GFPT2, GGPS1, GLTP, GNPTAB, GOLGA8A, GPNMB, GPX1, GRAMD1B, GREB1, GSTA4, GTF2H3, HAUS2, HIP1, HOMER1, HOPX, HS3ST1,
IFI16, IFITM1, IFITM2, IKBKE, ISG20, ISG20L2, ISLR, ITM2A, JAM2, JAM3, KCNQ2, KDM5D, KIF3B, KRT13, KRT15, KRT19, LAMB2, LAMP5, LGALS1, LHFPL2, LHFPL6, LMCD1, LMO4, LPP, LTB,
LUM, LY6D, MAFF, MATN2, MGP, MID1, MMP11, MMP16, MMP7, MRC2, MSX1, MT3, MXRA5, MXRA7, MYC, MYH11, NAMPT, NAV3, NCALD, NCAM1, NCK1, NDNF, NDRG2, NIP7, NOTCH2NLA,
NPIPB3, NR0B1, NR2F2, NR4A2, NRN1, NUDT11, NYNRIN, OSR2, PALLD, PAMR1, PARVA, PDGFRA, PEG3, PIH1D1, PLAT, PLEKHJ1, PLTP, PPID, PPP1CC, PRELP, PRKD1, PRR11, PTGDS, PTN, RAMP1,
RAP1B, RBM34, RBM5, RBP1, RCN1, RGCC, RGS10, RHOBTB3, RNH1, RPL36AL, RSL1D1, RSRC2, SCAF11, SERPINA3, SERPINB3, SERPINB4, SERPINF1, SFRP4, SLC1A3, SLC24A3, SLC26A2, SLC2A3, SMARCA2, SMARCD3, SPARCL1,
SPON2, SPRR3, SRPX2, SSPN, STAR, STK10, STON1, SUSD4, TAGLN, TARP, TCAF1, TCEAL9, TCF4, TFPI2, TGFBR3, THBS4, TIMP3, TMEM87A, TMSB15A, TNXB, TOMM34, TPM2, TRPM4, TSPAN31, TUBB6,
UAP1, UBQLN4, UBXN7, USP47, USP7, UST, VGLL4, VLDLR, VSIG4, WSB2, WT1, XCL1, ZBTB38, ZC3HAV1, ZIC1, ZNF160, ZNF430, ZNF44, ZNF611, ZNF665, ZNF721
